HCMV_24Hour-Infection+PP2_21084488_GSE24238
Homo sapiens, Harmonizome dataset GEO Signatures of Differentially Expressed Genes for Viral Infections

Study: GSE24238
Link: http://www.ncbi.nlm.nih.gov/geo/query/acc.cgi?acc=GSE24238
Set type: virus perturbation
Association: gene-virus associations by differential expression of gene following viral infection
Measurement: gene expression by microarray

Increased expression (300):
POU2F3, MX2, LRP10, PDAP1, UBE2S, HLA-E, DNPEP, PPP6R1, IRF7, MX1, CNPPD1, SNRPB, PSMB3, RBCK1, OASL, IFITM3, TRIM14, PML, IFIT3, IFI44, TNFRSF1A, GOSR2, PTPA, FDX1, LGALS9,
MTMR9, BIRC3, LMO2, PDXDC1, TRAFD1, EZR, GBP1, TAP1, TLR2, EXTL3, CCL8, ZFP36, ISG15, TPD52L2, LY6E, RUBCN, EIF2AK2, TICAM1, FBXO7, GNB1, ACY1, MNDA, CCND3, RPS6KA4, FAM182B,
CLIC1, TYROBP, ADGRE5, KRT17, IL5RA, YIPF1, TEX261, SUSD6, ITIH4, RSAD2, TOR1B, TSC22D1, RERE, IRF9, SSNA1, WARS1, TAF6L, CFL1, SCO2, POLR2A, CSRNP2, IER2, LOC643634, CHMP1A, SUN2,
CD3D, ARHGAP45, CAP1, ACACA, LIPF, PPFIBP1, IFI30, ABTB2, ISG20, MARS1, NFKBIE, IRF1, BRD4, NAPA, RIN2, SLC1A4, MT2A, KEAP1, SASH3, TRIM26, IL4R, UBE2L6, SERPING1, OAS1, TNK2,
AGRN, DUSP9, PSME2, CHI3L2, NUDT3, GPD2, IDH2, CBX6, BTK, KARS1, DYNC1H1, ENTPD6, TUBB4B, PTPRCAP, CD5L, PSME1, CCR7, VAMP8, MTMR2, CCKBR, RALB, NFYC, RHOC, SRGAP2, TRAM1,
IRF5, CTSS, NECTIN2, WDR18, DDX39A, SLC25A20, ZBED1, ARID5A, PTP4A3, NADK, FAM8A1, AMHR2, CASP4, DNAJA1, CCT7, MAPK8IP2, MT1B, PLEKHO2, COX17, IGFBP4, SLC4A2, SMCHD1, EIF6, TRAF3IP2, NUP93,
TAGLN, TRIM21, TNFSF10, PSMA4, TNFAIP2, HESX1, PAQR4, DOT1L, ICAM3, IFIT1, EDEM1, DPY19L4, SP140, MCL1, VCP, GAA, GRN, ZC3HAV1, MYOF, SFTPB, TRANK1, ST3GAL5, KCNB1, RNF19B, EPYC,
S100A11, HCLS1, HLA-DPA1, ST3GAL1, DAPK3, MYD88, TAPBP, ZIC2, TAP2, FUT3, SDC3, C5, MAD2L1BP, ARHGAP1, HBEGF, MRPL28, LARP4B, CLSTN3, GLUL, ATP6V1E1, N4BP1, FAM193A, ADA, PSMD3, PMF1,
NAIP, MAX, RABGGTA, RIN1, CTBP1, NMI, IGLV3-25, MICB, ARF3, ICAM2, EGR2, TLE5, OAS2, LTBR, RAD9A, PSMB9, SP110, JAK2, TJP2, OR2B6, LPIN2, CITED1, HSPA8, TUBA1B, PLSCR1,
ITSN1, STAT1, TUBB3, DOK1, ENTREP3, RGS3, IL15RA, VAMP5, ATP6V1B2, BGLAP, KCNJ9, PAX8, LGALS3BP, CLK2, BARX2, DRAP1, VPS9D1, COASY, IL10RA, WASHC4, BMS1, HK3, MAN2A1, NCF4, ARFRP1,
GPX1, UBA7, MAGED2, KRT33B, CD74, DSC3, NAGA, NASP, HEG1, SH2B3, GCN1, PNOC, TPMT, RANGAP1, STOM, DESI1, LSS, SAT1, TCIRG1, SSB, ARSA, N4BP2L2, PARD6B, PIP4K2A, PIM2,
RAB5C, TYMP, VSNL1, INTS1, IFI35, RRN3P1, ANXA11, XPO6, UCP2, IFIT2, SH3BP1, IFITM1, UPF1, IL15, LILRB3, LILRB2, TENT4A, CHST2, TADA3, CSNK1G2, ARHGAP25, CD86, TMEM268, MPDU1, RNF167

Decreased expression (300):
YIPF3, NUMB, GP5, SEC13, PEX14, TXNL1, TM9SF4, CTCF, NISCH, OGT, INPP4B, VTI1B, MLX, TSPYL4, DENND4A, SLK, TMED10, MED22, WIPF2, NFIL3, SCARF1, GAB1, CXCR4, UBE2D3, SEC62,
PPP2R5C, UBXN2B, NEMP1, PLCG2, S100A10, CCDC28A, ZNF451, SMURF2, MAPK7, GPR107, MED13L, MAP3K10, NCF2, IMPA2, MAP3K4, TNRC6B, VAMP4, MAP2K1, BASP1, ECH1, UBE2G1, SNW1, RPS4X, SEC63, SMARCC2,
HNRNPC, STAM, PRKAR1A, AKAP17A, MED7, SEC61G, KAT8, HSP90B1, GTF3C2, CBLB, PTGS2, YARS1, BCL2L1, XBP1, RNF2, LDHA, TDRD3, SMAD2, LAMTOR5, SRSF4, RSBN1, IRAK3, RAB21, ARFIP2, ROCK1,
U2AF1, MEA1, TRIM13, COPS8, GLOD4, AHNAK, SKP1, MACROH2A1, PARG, ATMIN, FTSJ1, OLFML2A, C11orf58, ST20, FAM131A, DNAJB9, SNRPA1, SEC23A, PEX3, ELF2, NDUFA5, SUMO2, MRPL49, JOSD1, KIAA0232,
EPB41L3, SND1, RPL36AL, RGS14, SF3A3, EZH2, RPS15A, MPHOSPH6, RPS27A, EEF1A1, RRAGA, CPQ, MUC2, FNTA, GOLGA1, CNBP, EIF3H, ALOX15B, CCDC93, POLR2I, STXBP3, RANBP3, MPPE1, FZD6, DHRS7,
PHLPP2, RPL12, RABGGTB, P4HA2, CREBZF, CANX, MAPK6, ZNHIT3, BCL2A1, ATG14, SQLE, TARS1, ALKBH1, HADHA, RPL31, PTTG1IP, FDPS, TSNAX, ZNF217, HPRT1, ARID3A, CSNK2A2, DNAJC9, NDUFB8, HSPA5,
LPIN1, CDK19, CYTIP, QPCT, ENC1, TAF12, SERPINI1, RPS20, NARS1, GDI2, ATP6V1D, ATXN2, DAD1, AP3S1, PPP2R5E, FAN1, CDC23, PTPN22, BAG5, APP, PPP1R7, NUP214, AASDHPPT, SEC24A, PABPC1,
PLS3, PWP1, NAE1, RSL1D1, BTD, SERPINB6, BMI1, ITM2A, TACR3, CRY1, PTEN, NFYB, SS18L1, PABPC4, ANP32A, HMGXB4, UBE2I, HDAC4, EGF, HMGB2, GPNMB, SRP72, DENND5A, SGSM3, SERP1,
HNRNPA0, BICD2, SNX4, TBC1D9B, ZNF410, VIM, FTH1, GIGYF2, MAP2K4, USP9X, ETFA, TIAL1, NDUFA1, STK39, SSRP1, KTN1, AMFR, RPS7, IL11, PRP4K, IFRD1, EXOSC8, SP3, CLDND1, PPP1CC,
RABEPK, CYB5R1, ACTR2, SRSF9, FEN1, YBX1, THAP11, ARFGAP3, PYROXD1, ANAPC5, OSBPL8, CAPRIN1, NEK7, PSMD10, OSBPL2, RALBP1, DEXI, PJA2, ARHGAP19, MARK3, NPM1, CFL2, STK24, SMC4, KLF10,
RCVRN, HIPK1, EVI2A, USP7, GLT8D1, ING1, MTDH, ZMYM2, CLSTN1, CREB3L2, H2AZ1, RPL7, SNRPD2, PTPN7, BEX4, SEC14L1, DPM1, KRT10, HELZ, AMPD3, CPNE3, ASH2L, ST13, SLC35A3, RAMP3,
TSC22D3, ATP7A, IST1, RPS23, STRAP, EIF4A2, RPL38, PTP4A2, AHCYL1, VPS11, DSTN, SRD5A1, NR4A2, NCBP2, AIFM1, BZW1, RPA3, ITGA8, RAF1, ZNF623, PPWD1, YIPF4, MDC1, RGS1, RNF103
